Organism: Homo sapiens
Source: Enrichr library LINCS L1000 Chem Pert
Set type: genes differentially expressed after treatment with a drug or compound
Resource: https://clue.io/

Up-regulated or higher (135):
FGFR2, AKAP9, PHGDH, MAP1A, ANXA2P2, CCDC25, UBQLN2, UBE3B, GFI1, SMC1A, TCERG1, MAP2K2, AKAP13, DOCK6, ATP13A1, ERLIN1, ITGB3, UBE2C, FN1, DR1, CAPN11, ZW10, DDX23, ALDOB, CDK10,
VWA7, TOMM70, APOB, DYNC1LI1, AMOT, FAM131B, TSPOAP1, FOXO4, HERC6, B4GALT1, AGK, DMP1, MTMR7, PTK2B, CGGBP1, HTATSF1, HOMER2, MAST2, POLG2, MPIG6B, TIMP2, BAX, FNBP1, NBR1, AKAP8L,
RITA1, NR2F6, HSP90B1, CYP1A2, C11orf71, ASIC2, HNF4G, CDH3, PNLIPRP2, FBXL12, EDA, CALM3, NPRL2, REG1CP, HSD17B11, ATG4B, NCR3, MEIS3P1, ZNF586, AP2S1, APEH, CACNA1I, CCDC59, AK2, BMP15,
BEX4, BSPRY, CD81, CHAF1B, HSPH1, EZH1, GABRA3, CDADC1, ANKRD12, ACTG1, ITGA10, ADAM20, FAM149B1, VIPAS39, LOXL1, ELF5, HEMK1, SEC22B, CEP57, PRCP, CD99, CD44, ST3GAL6, MELK, GPR22,
ASRGL1, LAP3, SGCB, CIB2, BAP1, ATP2C1, DICER1, YJU2, CDHR1, KIF5C, CLN5, NREP, PTMA, ISOC1, DDX18, ATP6V0E1, RER1, ABRAXAS2, ECEL1, KLHL21, MPC2, TRAPPC11, SLC27A3, NOP16, CNGB3,
GREM2, ATP6V0A1, EEF1D, CCL25, DLEC1, EP300, EVL, FLOT1, ADCY2, CEP104

Down-regulated or lower (118):
ABCD3, ACAA2, ACKR1, ACRV1, AGPAT4, AHNAK, AKR1C3, AP2S1, AQP1, ARID5B, ARL4A, ASPH, ATP2B1, ATP5MJ, BCLAF1, C2CD2, CAD, CAST, CCDC30, CD3E, CD8A, CDC16, CES3, CHCHD7, CHKA,
CHRNG, CLCNKB, CLN3, CNIH1, CNPPD1, CNTNAP1, COLGALT2, COPB2, COPE, COPS7B, CRB1, CTRL, CTSE, CYTH1, DAXX, DBP, DCK, DEGS1, DICER1, DSP, DTNA, DUSP7, EGFR, ELAVL2, ELK4,
EN2, ENC1, ENSA, EPB41L1, EPB41L2, EPHX2, FERMT2, FHL1, GLI2, GNL3L, H2AC4, H2AC6, HAVCR1, HESX1, HLA-DMA, HTR2C, HTR3A, HUS1, IDH3G, IER3, IGF2R, IGFALS, IGSF3, IKBKE, IL6ST,
IPO9, IQSEC3, IREB2, IRF1, ISL1, ITCH, JMJD6, KCNA3, KCND3, LHCGR, LHX2, LINC01565, LSR, MBOAT7, MYL9, NALF2, NBPF10, NCK2, NOSIP, NRP1, PAPPA2, PDE4DIP, POP4, PPFIBP2, PPIA,
PPP1CA, PTK2, RUSF1, RUVBL1, SMYD3, SNX13, SPRED2, STAT5B, TALDO1, TANC2, TDRD3, TEAD3, TES, TFAP2A, WSB2, XBP1, YRDC, ZNF10

Set: CPC006 SNGM 6H-arachidonyl trifluoro-methyl ketone-80.0
